Organism: Homo sapiens
Source: Harmonizome dataset NIBR DRUG-seq U2OS MoA Box Gene Expression Profiles
Set type: drug perturbation
Association: gene-drug perturbation associations by differential expression of gene following drug perturbation
Measurement: gene expression by RNA-seq

Increased expression (30):
COX6B1, CRYAB, FAU, PPDPF, RPL31, SSR4, APRT, RPL38, NDUFB11, BLVRB, RPS15, NNMT, GSTP1, TIMP1, TMSB10, MZT2B, PSMB6, ECI1, LGALS1, UXT, HSPB1, RPS18, TRMT112, RNF181, RPL18A,
UPP1, COX5B, RPS27, TAF10, ROMO1

Decreased expression (5):
VPS72 PCBP1 SPARC PKM HNRNPD

Gene set: BE-77-XF69_10uM
Dose=10uM (Novartis)
